Organism: Homo sapiens
Source: Enrichr library Sciplex Drug Perturbation Signatures 2025
Set type: genes differentially expressed after treatment with a drug or compound
Resource: https://jaspar.elixir.no/

Up-regulated or higher (500):
RMND5B, ARSD, BMPR2, SEC63, TELO2, TSPAN13, TNRC18, RPS9, KDM5B, STAT2, SAMTOR, PMP22, ADAMTS19, MSI2, SOX4, CADM1, SLC6A14, IGF1R, SEC11A, VPS13C, STXBP4, TM9SF3, SERINC5, ABAT, RASGEF1B,
FBXO34, VCL, CYFIP2, FAM174B, DIP2B, SENP5, RBL2, PIAS1, PHF20, SINHCAF, EZR, THBS1, SLC9A8, SPINT2, RMND1, ZNFX1, RYK, HSH2D, PPM1D, ABHD17C, AHI1, AGR2, ERBB4, ABCA5, RPL21,
DHCR7, RNF40, FBXL20, MDM2, ACTN4, CTBP2, UBE2R2, AEBP2, FGF13, TASOR2, RALGAPA1, ST6GALNAC2, ELF3, SULF2, SAMD9, FBXL5, LRMDA, TOB1, SCARB2, ANO6, PAWR, IBTK, DCLRE1C, ATAD2B, TMEM120B,
ABHD11, PSMA3, PLSCR1, INTS4, PDZD2, GART, HELZ2, ERC2, ISG20, DECR1, NBR1, SLC35D1, PHACTR4, CD59, LOC102724023, CDH18, TMEM117, CPE, SPTSSB, SYTL4, BCAS3, GULP1, PPIA, WDR37, SCCPDH,
GLUL, NR4A3, FAM107B, FOXN3, IFI6, TRPC4AP, FAM53C, HS3ST3A1, GDF15, NRP1, ABHD2, YWHAZ, FAM168A, TRIM37, BAZ2B, PTBP2, VGLL4, RERE, NMD3, SAMD12, CCDC125, MTUS1, UBAP1, TFF1, MBTPS1,
ACSL3, LDLRAD3, TSC22D2, TFPI, BMPR1B, USP42, ARHGEF3, SPPL2A, LITAF, KAT2B, PTPRG, CROT, LYPD6, B4GALT1, RNF38, ANK3, LRP1B, SEMA3B, DSCAM, ENSA, SH3BP5, GIPC1, ELAPOR1, FNBP4, UBE3C,
FAM222B, UNC13B, ZFYVE1, PALLD, SGMS1, TPD52, KLF6, IQCN, ESYT2, CEMIP2, TUBA1C, CSNK1A1, SGPP1, MYO1B, WWC3, INVS, USP15, ALCAM, SLC38A2, PRICKLE2, CTNNA1, FBXL17, DCAF4, PCDHB16, RBM47,
MAML3, FYCO1, GOLPH3L, SERINC3, AKAP13, RRM2B, RIGI, PPIP5K2, TAOK1, H2BC15, PARP9, SEPTIN9, TNFRSF10B, FN1, ZMYM2, FTH1, FAM120AOS, HSPB8, YME1L1, SLC25A29, MED13L, MNAT1, TBC1D1, MCU, SLC25A25,
GREB1L, GPRC5A, SLC26A2, IP6K2, SMAD3, H3C4, MON2, NCOA4, BICD1, DSTN, MLPH, SYT10, MTSS1, PPP1R13B, SPIRE1, MLLT10, GBE1, POLR2A, FOXO3, CPA6, N4BP2L2, KPNA2, FTL, RDX, FHIT,
MIDEAS, MAP7, RAB5A, TRPM7, PPP4R3A, ITPKC, TGFB2, PITPNC1, TIMP3, CLEC16A, STK38, TRAFD1, SH3YL1, MAP4K3, SLC39A10, AGAP1, FCHSD2, JAK1, HMGXB4, PPP3CA, JAK2, CDPF1, CRIM1, SLC24A3, H2BC5,
LMNA, ADAR, GALNS, PPIP5K1, RNF213, FZR1, ITFG1, TMEM229B, PARP8, POLR1D, DSPP, CLIP1, CTSD, KDM6A, TANC1, AK1, PLCXD3, LRCH1, INSR, BAG6, ATG7, RAB10, NBEAL1, LMCD1, PATJ,
PUM2, MYO9A, NCOA1, JUP, RPL30, ATP2B1, SLC25A21, COL4A5, SNX29, ARL15, NR3C1, MGLL, ANKRD17, PARD3B, CAPN8, FLNB, RARA, CAMKMT, NRF1, WDR59, SGCG, STARD13, UBXN7, PDE4C, IFIT1,
SREBF2, THSD4, FRMD5, KLHL27, RAB3GAP1, UBN1, YIPF4, NOCT, DNMBP, PTPRK, SYTL2, RHBDD1, CD9, REV3L, NUDCD3, TPM1, PDSS2, PRSS23, VPS13B, MAPKAPK2, SNF8, TEX14, NR4A1, SPATS2L, MEIS1,
GRHL1, TMED3, MPG, GATA3, PNKD, SENP2, NSMCE2, CST3, TOM1L2, PAN3, FUT8, STAT1, DUSP16, NRIP1, ATXN7, BAG1, STX12, MAP2K3, CNNM2, HAGH, CCDC57, GSN, GPR157, GPR107, GAN,
DTNA, LGALS3BP, PABPC1, OAS3, PARP14, NUFIP2, KIAA1217, NHSL1, FBXO11, DAPK3, CRTC1, VEPH1, AFF1, FAM193A, SLC12A2, NAV1, EEIG2, ZC3HAV1, SNX24, PSD3, SEC24C, TMBIM6, BCL2L1, HIF1A, EPS8,
MIPOL1, VEZT, BASP1, ROBO1, PTPN12, HEATR6, WAC, CAMK2D, R3HDM2, NCAM2, PDLIM5, PHLPP2, XIAP, PTPRF, MOK, ASTN2, RNFT2, BCAS2, IRS1, CCNG1, RPS27, RPS24, SYT1, MYOF, CFAP161,
CCDC88C, KCNH8, LARGE1, PSD4, ATOSA, DUSP4, RAB1A, REPS1, UBE2H, NCOA2, ITGAV, KDM4C, GLCCI1, TUFT1, MAN1A1, ZSWIM6, TFAP2C, BAZ2A, TBC1D5, AFF4, KSR1, DDB2, OLA1, RPL36AL, CYTH1,
PGCKA1, UGDH, MDGA2, TTC6, AMMECR1, SUN1, LRRC28, EIF2AK3, DLG1, SIRT1, USP40, ARF4, G3BP1, PEDS1, NFAT5, ARFGEF1, SENP6, TSPAN12, NCOA3, SASH1, NCKAP5, SPG7, FRS2, RHPN2, TACSTD2,
SPTBN1, SAR1B, HERC6, SPOPL, DMWD, SH3GLB2, ZBTB25, VMP1, TLK2, COBL, SMIM14, RSRP1, SQSTM1, TPM4, OSBPL10, TRIM14, ACTG1, ACER2, RUNX1, MYL12A, TACC2, SP100, PKP4, EXT1, STC2,
H2AC6, MYH9, XBP1, ITGB5, ARID1B, PIK3R1, TBC1D9, SYNRG, EEIG1, SEMA3C, NEDD9, AREG, DDX60, PPIC, LPGAT1, RGS6, EIF2AK2, BPTF, RAP1GDS1, NFATC2, BABAM2, ZNF24, NOS1AP, ETF1, OAS1

Down-regulated or lower (496):
ABTB2, ADCY1, ADGRG6, ADIPOR2, AHCYL2, AKAP9, ALKBH5, ANKIB1, ANKRD12, ANKS1B, ANLN, ANP32B, AP2S1, AP3B1, APBB2, APEX1, ARHGAP11B, ARID4A, ARID4B, ARMC9, ASAP1, ASAP2, ASF1B, ASH1L, ASPM,
ATAD2, ATF7IP, ATP5MC2, ATP6AP1, ATP8A2, ATP9A, BAZ1A, BDP1, BMP7, BRCA1, BRCA2, BRD4, BRI3BP, BRIP1, BSG, CA12, CACNG4, CALR, CALU, CAMSAP2, CAPNS1, CARMIL1, CASP8AP2, CBFB, CBX1,
CBX3, CBX5, CCDC122, CCND1, CCNF, CCNI, CCT5, CD46, CD63, CD81, CDC42, CDK5RAP2, CDT1, CDV3, CEBPZ, CELSR1, CENPB, CENPF, CENPP, CEP128, CEP350, CERT1, CFAP44, CFDP1, CHD1,
CHD4, CHURC1, CLSPN, CLTC, CMSS1, CNKSR3, COG5, COP1, COX8A, CPT1A, CREBBP, CRYBG1, CSDE1, CSE1L, CTDSPL2, CTNNA3, CTNND2, CUL1, CYRIB, DAG1, DCAF7, DCDC2, DDX17, DDX46, DDX55,
DENND1A, DHDDS, DIDO1, DNAJC1, DNAJC5, DOCK1, EEF1A2, EEF2, EIF3A, EIF3E, EIF4B, EIF4G1, EIF5B, ELF2, EMP2, ENO1, ENOSF1, EP400, EPRS1, ERBB3, ERBIN, ERC1, ERCC8, EZH2, FANCA,
FANCC, FANCD2, FANCI, FBXL18, FMN1, FOXK1, FOXK2, FOXRED2, FTSJ3, FUS, GALNT6, GAPDH, GAREM1, GATAD2A, GDI2, GFRA1, GGA2, GIGYF2, GINS1, GLE1, GNGT1, GPD2, GRB2, GREB1, GRHL2,
GSK3B, GTF2IRD1, H2AJ, H2AZ1, HACD2, HACD3, HCFC1, HDAC1, HDGF, HDLBP, HELLS, HELZ, HIPK2, HIVEP3, HMCN1, HMGB1, HMGN1, HMOX2, HNRNPA1, HNRNPA2B1, HNRNPAB, HNRNPM, HOMER2, HP1BP3, HS6ST3,
HSP90AA1, HSP90AB1, HSPA4, HSPB1, HSPD1, ICMT, IGFBP5, INO80, IPO9, IQGAP1, ITPRID2, KAT6B, KAZN, KDELR1, KDM2B, KHDRBS1, KIF20B, KMT2A, KNOP1, KPNB1, KRT18, KRT19, KYNU, LAMP2, LARP1,
LDLRAD4, LIMS1, LMBR1, LOC112694756, LRIF1, LRP8, LUC7L3, MACROD2, MAGI3, MAP3K20, MARCHF6, MARK3, MBD5, MCM10, MCM4, MCM6, MCM7, MELK, METTL15, METTL16, MGA, MGMT, MGP, MKI67, MKLN1,
MLEC, MMS22L, MROH1, MRPL13, MRTFB, MSL2, MTHFD1, MUSK, MYB, MYBL1, MYO19, MYO9B, NAP1L1, NARS2, NCAPD2, NDUFB2, NEBL, NEMF, NEO1, NHERF1, NIPAL2, NMRAL1, NOL11, NOP58, NPLOC4,
NPM1, NR2F2, NRDC, NSD2, NSD3, NTN1, NUBPL, NUCKS1, NUMB, NUP153, NUP205, ODF2, OGA, OST4, PA2G4, PACS1, PACSIN2, PAICS, PARD3, PBX3, PCBD2, PCBP2, PCED1B, PCNT, PCSK6,
PDS5A, PHB1, PHB2, PHTF2, PIEZO1, PIP4K2A, PKM, PLAA, PLCB1, PLK2, PLXDC2, PLXNA3, PMEPA1, POLK, POM121C, POTEF, PPDPF, PPIB, PPM1E, PPM1G, PPP1CA, PPP4R1, PPP4R2, PPP6R2, PRC1,
PRDX1, PRDX5, PREX1, PRIM2, PRKCSH, PRKDC, PRPF38B, PRR11, PRRC2B, PSMA7, PSMC5, PSMD12, PSMD14, PSMD6, PTGES3, PTMA, PTPRA, PTPRJ, PUM1, PUS7, QSER1, RAB11FIP3, RAB22A, RAB30, RAB40C,
RABEP1, RACK1, RAD21, RAD51B, RAD51C, RANBP17, RANBP9, RAPGEF1, RBL1, RBM39, RBM4, RBM6, RBPMS, RDH11, RERG, RFWD3, RHOBTB3, RLF, RNASE1, RNF130, RNF216, RNF24, RPL10A, RPL11, RPL12,
RPL28, RPL32, RPL35A, RPL39, RPL4, RPL7L1, RPL8, RPLP2, RPRD2, RPS2, RPS21, RPS25, RPS3, RPS6, RPS7, RPS8, RRBP1, RSL1D1, SACK1H, SAMD1, SCD, SCMH1, SCUBE2, SDC4, SDK1,
SERBP1, SERPINA3, SET, SETD3, SETDB1, SFMBT2, SFPQ, SH3BGRL, SHISA9, SIDT1, SIN3A, SIPA1L3, SKA2, SKIL, SLC16A6, SLC39A6, SLC4A7, SLC7A2, SMARCA5, SMC3, SMC4, SMIM44, SMYD3, SMYD4, SND1,
SNRNP200, SNRPA, SNX1, SPIDR, SPPL3, SRMS, SRPK1, SRPK2, SRRM1, SRRM2, SRSF4, SSR4, ST8SIA6, SUMF2, SUPT16H, SVIL, SYNCRIP, SYNE2, SZRD1, TACC1, TANC2, TANK, TAPBP, TBC1D16, TBC1D31,
TBL1X, TBL1XR1, TCF20, TCF7L2, TENM3, TET2, THOC2, TMCC1, TMEM150C, TMEM205, TMPO, TMSB10, TNK2, TNKS2, TNPO3, TNRC6A, TOGARAM1, TOMM20, TOP2A, TOP2B, TOP6BL, TP53, TPI1, TPR, TRAP1,
TRAPPC10, TRIM28, TTC3, TTF2, TUBA1B, TUBB, TUBB4B, TUBD1, U2SURP, UBAP2, UBE2K, UGGT1, ULK4, UNK, UPF2, USP39, VAV3, VDAC1, VKORC1L1, VPS13A, WDHD1, WDR12, WDR5, WDR62, WDR70,
WDR83OS, WWOX, XPO1, XPOT, YWHAB, YWHAE, ZBTB1, ZDHHC20, ZER1, ZFHX3, ZFR, ZMYM4, ZMYND8, ZNF106, ZNF638, ZNF652, ZNF789, ZNF800, ZNF804B, ZNRF3, ZRANB3

Gene set: MCF7 TAK-901 10NM 24H
